Organism: Homo sapiens
Source: Harmonizome dataset LINCS L1000 CMAP Signatures of Differentially Expressed Genes for Small Molecules
Set type: small molecule perturbation
Association: gene-small molecule associations by differential expression of gene following small molecule perturbation
Measurement: gene expression by L1000 assay

Increased expression (48):
- PCK2 (phosphoenolpyruvate carboxykinase 2, mitochondrial)
- DUSP1 (dual specificity phosphatase 1)
- GABRP (gamma-aminobutyric acid type A receptor subunit pi)
- RELB (RELB proto-oncogene, NF-kB subunit)
- CXCL8 (C-X-C motif chemokine ligand 8)
- SLC3A2 (solute carrier family 3 member 2)
- HMGCR (3-hydroxy-3-methylglutaryl-CoA reductase)
- TXNIP (thioredoxin interacting protein)
- SERPINE2 (serpin family E member 2)
- MYC (MYC proto-oncogene, bHLH transcription factor)
- HMGCS1 (3-hydroxy-3-methylglutaryl-CoA synthase 1)
- EREG (epiregulin)
- PSAT1 (phosphoserine aminotransferase 1)
- TRIB3 (tribbles pseudokinase 3)
- LDLR (low density lipoprotein receptor)
- INSIG1 (insulin induced gene 1)
- ASNS (asparagine synthetase (glutamine-hydrolyzing))
- CYP51A1 (cytochrome P450 family 51 subfamily A member 1)
- ATF4 (activating transcription factor 4)
- TSC22D3 (TSC22 domain family member 3)
- CXCL5 (C-X-C motif chemokine ligand 5)
- DHCR7 (7-dehydrocholesterol reductase)
- NCF4 (neutrophil cytosolic factor 4)
- VEGFA (vascular endothelial growth factor A)
- MBNL2 (muscleblind like splicing regulator 2)
- SCGB2A2 (secretoglobin family 2A member 2)
- ELANE (elastase, neutrophil expressed)
- DDIT4 (DNA damage inducible transcript 4)
- CYP1B1 (cytochrome P450 family 1 subfamily B member 1)
- KLF6 (KLF transcription factor 6)
- SCD (stearoyl-CoA desaturase)
- 1060P11.3
- HSPA13 (heat shock protein family A (Hsp70) member 13)
- FKBP11 (FKBP prolyl isomerase 11)
- DDIT3 (DNA damage inducible transcript 3)
- BHLHE40 (basic helix-loop-helix family member e40)
- CLIC4 (CLIC family member 4)
- DAPK1 (death associated protein kinase 1)
- CLC (Charcot-Leyden crystal galectin)
- SLC7A11 (solute carrier family 7 member 11)
- STC2 (stanniocalcin 2)
- SQLE (squalene epoxidase)
- LTF (lactotransferrin)
- AKR1C3 (aldo-keto reductase family 1 member C3)
- CHAC1 (ChaC glutathione specific gamma-glutamylcyclotransferase 1)
- DUSP4 (dual specificity phosphatase 4)
- TIPARP (TCDD inducible poly(ADP-ribose) polymerase)
- IER3 (immediate early response 3)

Decreased expression (18):
ATF5, BCHE, DLD, GJA1, GOLGA8A, HOPX, HPGD, HSPH1, MAT2A, NOP16, NUAK1, PCP4, PPIF, RHOBTB3, S100A2, TFPI2, WWC1, ZNF185

Gene set: BRD-K19166598_-666_MCF7_6.0_h_10.0_um
